Gene list: CPC008 HEPG2 6H-ncgc00242267-03-10.0
Species: Homo sapiens
Database: Enrichr library LINCS L1000 Chem Pert
Set type: genes differentially expressed after treatment with a drug or compound
Resource: https://clue.io/

Up-regulated or higher (43):
- ABCA5 (ATP binding cassette subfamily A member 5)
- ABCA6 (ATP binding cassette subfamily A member 6)
- ACTL7B (actin like 7B)
- ADAM17 (ADAM metallopeptidase domain 17)
- ASB8 (ankyrin repeat and SOCS box containing 8)
- ASMTL (acetylserotonin O-methyltransferase like)
- ATP2B1 (ATPase plasma membrane Ca2+ transporting 1)
- ATP8A1 (ATPase phospholipid transporting 8A1)
- CARMIL1 (capping protein regulator and myosin 1 linker 1)
- CCL18 (C-C motif chemokine ligand 18)
- CCL5 (C-C motif chemokine ligand 5)
- CD6 (CD6 molecule)
- CD80 (CD80 molecule)
- CFAP68 (cilia and flagella associated protein 68)
- CGREF1 (cell growth regulator with EF-hand domain 1)
- CLPB (ClpB family mitochondrial disaggregase)
- COX7C (cytochrome c oxidase subunit 7C)
- CPA2 (carboxypeptidase A2)
- CSF2RA (colony stimulating factor 2 receptor subunit alpha)
- CYLD (CYLD lysine 63 deubiquitinase)
- DBH (dopamine beta-hydroxylase)
- DDR2 (discoidin domain receptor tyrosine kinase 2)
- EBLN2 (endogenous Bornavirus like nucleoprotein 2)
- EHMT1 (euchromatic histone lysine methyltransferase 1)
- EPB41L2 (erythrocyte membrane protein band 4.1 like 2)
- FERMT2 (FERM domain containing kindlin 2)
- GAPDH (glyceraldehyde-3-phosphate dehydrogenase)
- IQSEC3 (IQ motif and Sec7 domain ArfGEF 3)
- ITCH (itchy E3 ubiquitin protein ligase)
- JPT2 (Jupiter microtubule associated homolog 2)
- LAP3 (leucine aminopeptidase 3)
- LEPR (leptin receptor)
- LGI1 (leucine rich glioma inactivated 1)
- NPRL3 (NPR3 like, GATOR1 complex subunit)
- PCLAF (PCNA clamp associated factor)
- PDX1 (pancreatic and duodenal homeobox 1)
- PLIN3 (perilipin 3)
- PWP1 (PWP1 homolog, endonuclein)
- SLC5A6 (solute carrier family 5 member 6)
- TAF4 (TATA-box binding protein associated factor 4)
- TAF6 (TATA-box binding protein associated factor 6)
- TCP10L (t-complex 10 like)
- TM2D3 (TM2 domain containing 3)

Down-regulated or lower (40):
HSPA1A, CNOT8, CCL22, TMEM267, ATP2A3, ARHGAP35, FH, CDC5L, ELK4, IGHM, LRFN4, KRT31, CDC45, CD7, HROB, CD93, CDC14B, CCDC25, ANK2, SLC25A16, KEAP1, CEBPB, GRAMD1C, HHEX, ZNF91,
ZNF83, CDK10, HTR3A, CPNE6, ZNF821, GRK3, DUSP3, AKT3, APRT, PRKACA, CHRD, ZNF862, DZIP1, BAD, ATP6V0E1
